Gene set: RMI2
Organism: Homo sapiens
Source: Harmonizome dataset CM4AI KOLF21J CRISPRi Gene Perturbation Atlas
Set type: gene perturbation
Association: gene-gene perturbation associations by differential expression of gene A following perturbation of gene B
Measurement: gene expression by RNA-seq
RecQ mediated genome instability 2. RMI2 is a component of the BLM (RECQL3; MIM 604610) complex, which plays a role in homologous recombination-dependent DNA repair and is essential for genome stability (Xu et al., 2008 [PubMed 18923082]).[supplied by OMIM, Nov 2008] (NCBI Entrez Gene Database, 116028)

Increased expression (209):
RGPD4, CRHBP, CNGB3, TEKT5, TMPRSS4, LCT, GGACT, OC90, CYP2F1, FAM153A, EGFLAM, ABCD2, BRINP3, CA5A, FAIM2, ZPBP, EOMES, EIF2S3B, LOC124903233, UBE2L5, TG, ASB10, LRRC56, CIMIP2A, SGPP2,
PRELP, CTNNB1, MS4A4E, WDR87, GPR6, NTRK1, CD93, THSD8, NAPSA, SLC5A1, VTN, FGD2, C19orf67, SLC23A3, SPACA1, HMX1, KLLN, CPLX4, MYO1A, PTGS2, IL2RG, LRRC63, NPIPA8, COPZ2, TREX2,
GNAT1, B3GALT2, NOTUM, BIRC3, SPMIP10, C11orf86, TMEM132C, CD300E, FAM246C, C1QTNF9B, CEACAM6, ACER1, ALX1, OR10H5, GBP2, PTH1R, SLC7A13, DEFB108B, SEPTIN14, SPAAR, CALHM4, ALPG, PPP1R2B, LORICRIN, PLPP4,
H2BK1, OR51M1, DNMT3L, PVRIG, RAB44, REG4, PCDHB12, TRIM67, CIMAP1C, OR8D4, CBLN2, MSX2, LRIT3, SPMIP3, C1QTNF9, FOXI2, ATP2B3, FMR1NB, GPR83, GARIN6, BOLA2, NOX1, CEBPE, CSTA, CTAGE15,
GLOD5, RNASE11, LAIR2, SERINC4, DRD5, GRIN1, HAMP, PALMD, C9orf57, C9orf50, DBX2, GPR50, SMYD1, OR3A1, GP1BB, PCDHGB4, P2RY13, CCL15, SERPINB7, SERPINB3, PLA2G2F, PLA2G2C, ADCY4, CPN2, TMEM255A,
STRC, KRTAP10-2, AKR7A3, IBSP, ZCCHC12, SLCO2B1, ITGB3, GALNTL5, TPPP3, DMRT1, PRSS37, IGLL1, BTG4, C5AR2, TGM6, KRTAP8-1, CD8A, PLA2G1B, LAMP5, LRRC74B, GCSAML, CACNG3, TMPRSS15, TGM3, RNASE6,
FUT6, CYP17A1, OR5A2, GALP, GHRH, TOR2A, POLR2I, CBFA2T2, FAM161B, TAF1, RPL36A, C2CD2L, SLC31A2, GCA, RCC2, NOVA1, KHDRBS1, PPP1R21, NIPSNAP3A, GATD1, IRS1, C1orf56, ST6GALNAC6, TPPP2, CXCR5,
ITPR1, ZYX, PLD2, KCNF1, BMP8B, GP1BA, ALX3, CEP41, SLC36A2, RGPD3, PGM5, OLFML1, NACA2, CSP2, AP1S3, UIMC1, PTPRM, SAXO2, PIBF1, RPL37, CYB5R5, DNAAF8, LSR, FTCD, RUMY1,
TRMT10B, RAF1, SEC11A, POLD2, NUDT14, SIRAL1, LEPROTL1, RHOJ, HAUS7

Decreased expression (103):
SYNPO ABCB1 TMEM82 C8orf34 ACSS1 MAMDC4 TMEM45B TAS1R1 LPAR5 RNF224 FAM167A HTR4 GPRC5A SCRG1 SMC1B SPRR2F ICAM4 DPPA3 KHDC3L PODN PRB2 SLC2A2 ACSM1 NIM1K RFPL2
SLC39A4 NSG2 NFIX B9D2 ALKAL1 C1orf105 TRIM55 SFTPD KLRG2 TBC1D3L STRIT1 CTAGE9 AHCYL2 CLDN14 SLC22A1 ELMOD1 PSMD7 ZNF469 TIPE3 MRPL58 AGAP5 HIVEP2 NR2C2 TFCP2 TRPV1
C6orf52 SPPL2A CHML ZSCAN5A SLC25A19 RNF113A TERF2 MOB3C BST1 EXPH5 WIZ PSD4 ALKAL2 OTOA PRKD2 CIRSR WSCD2 KIF2A CHMP1B NUDT2 SLC14A1 P2RX1 CD52 FBXW8 SERPINH1
ATP8A1 GSTK1 COX15 PSTPIP1 TDRD1 JAM3 TRAPPC11 CYP26A1 RRN3 METTL27 CMKLR2 NUMB PGAM1 EVA1C CLVS1 OR4D1 CD200R1 MYH14 RMI2 ZNF672 CDH7 PPM1L CNN1 GALNT4 RNF168
TFAM IER3IP1 ADCK5
